# CPC011 A549 6H-linezolid-10.0

Organism: Homo sapiens
Source: Enrichr library LINCS L1000 Chem Pert
Set type: genes differentially expressed after treatment with a drug or compound
Resource: https://clue.io/

Up-regulated or higher (64):
- ABHD2 (abhydrolase domain containing 2, acylglycerol lipase)
- ACAA2 (acetyl-CoA acyltransferase 2)
- ADAM17 (ADAM metallopeptidase domain 17)
- ADRB3 (adrenoceptor beta 3)
- AHCYL2 (adenosylhomocysteinase like 2)
- ALDOB (aldolase, fructose-bisphosphate B)
- ARFIP1 (ARF interacting protein 1)
- ARID4B (AT-rich interaction domain 4B)
- ARID5B (AT-rich interaction domain 5B)
- ATF4 (activating transcription factor 4)
- ATP6V0E1 (ATPase H+ transporting V0 subunit e1)
- ATXN2 (ataxin 2)
- AURKA (aurora kinase A)
- BCL6 (BCL6 transcription repressor)
- BEX4 (brain expressed X-linked 4)
- BTBD2 (BTB domain containing 2)
- C11orf71 (chromosome 11 open reading frame 71)
- CCDC59 (coiled-coil domain containing 59)
- CCNB2 (cyclin B2)
- CDC14A (cell division cycle 14A)
- CDC23 (cell division cycle 23)
- CELF3 (CUGBP Elav-like family member 3)
- CLDN18 (claudin 18)
- COPZ1 (coat protein complex I subunit zeta 1)
- CRISP1 (cysteine rich secretory protein 1)
- CTSE (cathepsin E)
- CYLD (CYLD lysine 63 deubiquitinase)
- CYP1A2 (cytochrome P450 family 1 subfamily A member 2)
- CYTH1 (cytohesin 1)
- DNASE2 (deoxyribonuclease 2, lysosomal)
- ENPP1 (ectonucleotide pyrophosphatase/phosphodiesterase 1)
- GJB5 (gap junction protein beta 5)
- GLP2R (glucagon like peptide 2 receptor)
- GULP1 (GULP PTB domain containing engulfment adaptor 1)
- HFE (homeostatic iron regulator)
- HMOX1 (heme oxygenase 1)
- HPCAL4 (hippocalcin like 4)
- HS3ST3A1 (heparan sulfate-glucosamine 3-sulfotransferase 3A1)
- IGHM (immunoglobulin heavy constant mu)
- IL16 (interleukin 16)
- ITGB4 (integrin subunit beta 4)
- JMJD7 (jumonji domain containing 7)
- KCNQ1 (potassium voltage-gated channel subfamily Q member 1)
- LAP3 (leucine aminopeptidase 3)
- LGI1 (leucine rich glioma inactivated 1)
- MAP7D1 (MAP7 domain containing 1)
- MYOZ1 (myozenin 1)
- NOL3 (nucleolar protein 3)
- NPEPL1 (aminopeptidase like 1)
- NQO2 (N-ribosyldihydronicotinamide:quinone dehydrogenase 2)
- P2RY2 (purinergic receptor P2Y2)
- PRCP (prolylcarboxypeptidase)
- PREPL (prolyl endopeptidase like)
- RASGRF1 (Ras protein specific guanine nucleotide releasing factor 1)
- REEP4 (receptor accessory protein 4)
- RPA1 (replication protein A1)
- RPL39L (ribosomal protein L39 like)
- SLC35A3 (solute carrier family 35 member A3)
- SLC5A6 (solute carrier family 5 member 6)
- SOX11 (SRY-box transcription factor 11)
- TAF6 (TATA-box binding protein associated factor 6)
- TIPARP (TCDD inducible poly(ADP-ribose) polymerase)
- TRIM13 (tripartite motif containing 13)
- UBQLN2 (ubiquilin 2)

Down-regulated or lower (65):
- AGPAT3 (1-acylglycerol-3-phosphate O-acyltransferase 3)
- AGPAT4 (1-acylglycerol-3-phosphate O-acyltransferase 4)
- AKT1 (AKT serine/threonine kinase 1)
- AMACR (alpha-methylacyl-CoA racemase)
- ANO10 (anoctamin 10)
- ARFRP1 (ARF related protein 1)
- ARHGAP33 (Rho GTPase activating protein 33)
- ARHGAP35 (Rho GTPase activating protein 35)
- ARID4A (AT-rich interaction domain 4A)
- ARMC9 (armadillo repeat containing 9)
- ASAH1 (N-acylsphingosine amidohydrolase 1)
- ATN1 (atrophin 1)
- BAHCC1 (BAH domain and coiled-coil containing 1)
- BCLAF1 (BCL2 associated transcription factor 1)
- BHLHE40 (basic helix-loop-helix family member e40)
- C6orf62 (chromosome 6 open reading frame 62)
- CARMIL1 (capping protein regulator and myosin 1 linker 1)
- CCHCR1 (coiled-coil alpha-helical rod protein 1)
- CD7 (CD7 molecule)
- CDHR1 (cadherin related family member 1)
- CDK10 (cyclin dependent kinase 10)
- CHL1 (cell adhesion molecule L1 like)
- CPNE6 (copine 6)
- CPSF4 (cleavage and polyadenylation specific factor 4)
- EFCAB11 (EF-hand calcium binding domain 11)
- EPAS1 (endothelial PAS domain protein 1)
- ERBIN (erbb2 interacting protein)
- ERLIN1 (ER lipid raft associated 1)
- FAM149B1 (family with sequence similarity 149 member B1)
- FDFT1 (farnesyl-diphosphate farnesyltransferase 1)
- FUBP1 (far upstream element binding protein 1)
- GTF2E2 (general transcription factor IIE subunit 2)
- GYG2 (glycogenin 2)
- HLA-DRA (major histocompatibility complex, class II, DR alpha)
- IFNAR1 (interferon alpha and beta receptor subunit 1)
- IPO9 (importin 9)
- KCNJ12 (potassium inwardly rectifying channel subfamily J member 12)
- KDM3A (lysine demethylase 3A)
- KIAA0485
- KRT4 (keratin 4)
- MAPRE3 (microtubule associated protein RP/EB family member 3)
- NOS3 (nitric oxide synthase 3)
- NPC1 (NPC intracellular cholesterol transporter 1)
- NPR2 (natriuretic peptide receptor 2)
- PROS1 (protein S)
- PRPF18 (pre-mRNA processing factor 18)
- PTK2B (protein tyrosine kinase 2 beta)
- PVR (PVR cell adhesion molecule)
- PYY (peptide YY)
- QPCT (glutaminyl-peptide cyclotransferase)
- RAC2 (Rac family small GTPase 2)
- SH3BP5 (SH3 domain binding protein 5)
- SNHG20 (small nucleolar RNA host gene 20)
- SPEN (spen family transcriptional repressor)
- SYK (spleen associated tyrosine kinase)
- ULK2 (unc-51 like autophagy activating kinase 2)
- UTP25 (UTP25 small subunit processome component)
- XBP1 (X-box binding protein 1)
- ZNF783 (zinc finger protein 783)
- ZNF787 (zinc finger protein 787)
- ZNF79 (zinc finger protein 79)
- ZNHIT2 (zinc finger HIT-type containing 2)
- ZNHIT3 (zinc finger HIT-type containing 3)
- ZNHIT6 (zinc finger HIT-type containing 6)
- ZSCAN12 (zinc finger and SCAN domain containing 12)
